Organism: Homo sapiens
Source: Harmonizome dataset Tahoe Therapeutics Tahoe 100M Perturbation Atlas
Set type: drug perturbation
Association: gene-drug perturbation associations by differential expression of gene following drug perturbation
Measurement: gene expression by RNA-seq

Increased expression (100):
DSPP EZR HNRNPA2B1 RPS12 LMO7 RPS3 HSPA8 RPL41 ITPRID2 PKM RPL4 CANX ENO1 FAT1 MYH9 LAMB3 MUC13 HNRNPU LGR5 NAP1L1 ASPH KCNK1 HNRNPH1 KLF5 SERINC5
NPM1 AFDN SLTM DDX5 MACF1 LDHA DST PGK1 AHNAK HNRNPA1 HSP90AB1 CALR HSP90AA1 RPL26 SLC12A2 YWHAZ IGF2BP2 SLK SPON1 PTPN11 AFF4 PPP1R15A CEMIP TMSB4X PPFIBP1
RPL14 FMNL2 TPR SPTAN1 PLOD2 ARL6IP1 CLTC SRRM2 BZW1 DNAJA1 CD164 EIF4B EHF KTN1 TPM3 EIF3H BNIP3L MSI2 INTS6 RIMKLB SPTBN1 LOC105378220 PPP3CA RSL1D1 MPRIP
CAPRIN2 DYNC1H1 PDLIM5 NR4A1 TMF1 F2RL1 ACIN1 DNAJC5 EPB41L1 DDX3X MYO6 SFPQ LGALS12 RPS2 NAB1 YWHAE TTC3 MYO5B HSPH1 CD9 EXT1 ATP10B APP GIGYF2 CRIM1

Decreased expression (100):
GAPDH GPRC5A RPS6 EPS8 RPS23 RPLP1 MDM2 PABPC1 ATP5F1B TMSB10 RPLP0 TPT1 POTEF RPS25 ACTG1 RPS24 RPS16 PHLDA1 HLA-B IL1RAPL1 RPS15 SLC7A11 RPL28 HMGA1 RPL9
PDIA3 RPL11 LRRFIP1 RPL21 RPL8 RAP1B CYSTM1 RPS6KA5 RPS11 DSG3 RPLP2 RPS14 RPL32 RPS21 CD55 RPS13 RAB7A ITGB4 EGR1 RPS29 RPS5 C6orf132 SETD5 S100A10 UBE2H
ASNS RPL7A MON2 PDE4D PERP PTBP3 TXNRD1 CHCHD2 ASTN2 TUBA1B RPL23 GDF15 KRT8 PTMA MCU RPL27A RPL15 FLNB PCBP2 RAB1A ANXA2 S100A6 P4HB EIF1 TMEM165
ARIH1 ETNK1 ITGA6 PRSS3 IFI6 UBC JMJD1C POLR2A MUC2 RPL36A RAB11FIP1 EREG RPS19 TNFRSF10B ZNF609 COG5 RBM39 FAU WARS1 RPL13A SBF2 RPS10 CALU AP3B1 PTPN13

Gene list: Fusidic acid_LoVo
Fusidic acid perturbation in LoVo cell line (Tahoe Therapeutics)
